Catechol-40 mg/kg in Saline-Rat-Liver-3d
Rattus norvegicus, Enrichr library DrugMatrix

Set type: genes differentially expressed in rat or human cells and tissues after a compound
Resource: https://ntp.niehs.nih.gov/drugmatrix/

Up-regulated or higher (287):
Stap2, Map2k5, Apoe, Srm, Nherf1, Nfib, Tm4sf4, Myadm, C13h1orf115, Pxmp4, Ece1, Pemt, Cycs, Mfsd2a, Cyp2c22, Acadl, Sds, Ybx1, Sdf4, Enpp2, Egln1, Xirp1, Arl8b, Gabarap, Wbp1l,
Zfp36, Rps10, Gamt, Ppif, Ctsh, Tat, Hdip1, Klf9, Amfr, Eif4a1, Acta2, Dnajc3, Ppcs, Sult1e1, Pgam1, Hsd17b2, Ethe1, Mrpl18, Klkb1, RGD1561181, Cavin3, Rnf10, Rps11, Sod1, Cyp3a23-3a1,
C3, Sar1b, Col4a1, Serpina3n, Cd302, Fh, P4hb, Serping1, Il6r, Ubr7, Pdlim1, Rcl1, Atp2b1, Btg2, Btf3, Zeb1, Plg, Reep6, Gnmt, Tmem176a, Rpl10a, Slc38a4, Pi4k2a, Apoa1, Ppp2r5e,
Proc, Stat3, Apoa2, Eef2, Ak4, Pttg1ip, C4bpb, Fah, Mtarc2, Os9, Uqcrh, Smim14, Cdc25b, Pdpk1, Cdv3l1, Fgb, Rpl23, Ivns1abp, Nop53, Dgat2, Akap4, Comt, Hspa8, Ldhal1, Pnpla2,
Cideb, Atp5mc1, Slc2a2, Ppp2ca, Rps3a, Ak3, Itih3, Ugt2b15, Pxmp2, Nudt4, Immt, RGD1565889, Glul, Polg2, Slc38a3, As3mt, Mpst, Gjb1, Dsp, Mgst1, Acsl1, Pigr, Tmbim6, Stat2, Dmgdh,
Ndufb5, Mat1a, Lamtor2, Sephs2, LOC679725, Slc22a1, Mpp1, Ephx1, Lrpprc, RGD1563521, Junb, Cfl1, Cp, Ctsl, Rsl1d1, A2m, Echs1, Dhtkd1, Il6st, Lamp1, Fkbp5, Cdkn1a, Ube2g2, Snrpb, Nr1i2,
Pts, Cpt1a, Ahcy, Cisd1, Eef1b2, Slc25a10, Vmp1, Slc27a2, Hp, Degs1, Ndufa10l1, Minpp1, Serpina10, Hsd3b7, Ninj1, Cyp2c11, Reln, Orm1, Slc3a2, Tmed2, Mbl1, LOC366772, Gda, Cfi, Hmgn1,
Apoc1, Uqcrc2, Stard10, Etf1, Desi2, Ciapin1, Uox, Agt, Retreg1, Bach1, Zfp354a, Vtn, Cops9, Pbld1, Cd74, Tmed9, Gdf15, Rraga, Pcnx1, Csad, Rpp14, Bri3, Scarb1, Slc16a1, Son,
Rps19, Nupr1, Msl2, Osbpl9, Cxcl1, F10, Rdh16, Pfkfb1, Hmox1, Tmt1a, Tob2, Cd14, Creg1, Secisbp2l, Slc25a33, Lcat, Hand1, F5, Abhd14b, Tgoln2, Adra2b, Arg1, Cldn3, Egfr, Fmo5,
Tns1, Wbp2, Fetub, Emc3, Atp5mf, Acp2, Pkp2, Gstm1, HSD3B, Nr0b2, Herpud1, Cstb, Tpt1, Pdia3, Rps6, Depp1, Rnase4, Ftcd, Isca2, Atp5f1d, Slc37a4, Mtss1, Cyp1a2, Slco2b1, Nlrp6,
Ltap1, Tram1, Wfdc2, Fmo3, Ppp2r1b, Clu, Rmdn3, Fbp1, Cipc, Havcr1, Tp53i13, Pcsk6, Ube2b, Hoga1, Dexi, Slc25a3, Lamp2, Serpina3m, Ebpl, Myh9, Pdk2, Pck1, Larp1, Col18a1, Lurap1l,
Serpina11, Dazap1, Ndufb10, Itih4, Palm2akap2, Hspb8, Nedd4l, Icam1, C17h6orf62-ps1, Azgp1, Fmo1, Aspg

Down-regulated or lower (313):
Aadac, Abcb11, Acaa2, Acadm, Acadvl, Acly, Acox2, Acsl3, Acsl4, Acss2, Actl6a, Adh1c, Adhfe1, Adora3, Adtrp, Akr1c14, Akr1d1, Alad, Alb, Alcam, Aldh3a2, Amacr, Aox1, Apcs, Apoa5,
Arhgef19, Asgr2, Asic3, Atp5f1a, Atp5mc2, Atp5mc3, Atp6v1c1, Avpr1a, Baat, Banf1, Bkgd, Bmal1, C18h18orf32, C1galt1c1, C2, Ca3, Capn15, Carhsp1, Ccdc126, Ccl6, Ccz1, Cdc42, Cdh1, Cdo1, Cept1,
Ces1c, Ces1e, CES5, Chka, Chmp5, Chst10, Churc1, Cmbl, Cmc1, Cope, Cops4, Copz1, Cox14, Cox5a, Cox7b, Cpn1, Crot, Cth, Ctsf, Cxcl12, Cyb5a, Cyp2c6, Cyp2e1, Cyp3a18, Cyp51,
Cyp7a1, Dapk1, Dars1, Dcxr, Ddc, Dhrs1, Dnpep, Dpyd, Dram2, Dus1l, Ebp, Echdc1, Eci3, Ehhadh, Ephx2, Erlin1, Faap24, Fabp1, Fabp7, Fads1, Fads2, Fahd2a, Fasn, Fbxo9, Fcna,
Fdft1, Fndc3a, G0s2, G6pc1, Galnt11, Gbe1, Gc, Gclc, Gclm, Ghdc, Glod5, Glyatl2, Gnpnat1, Gsta2, Gsta3, Gstp1, Gstt3, Gucy1b2, Haao, Hacl1, Hadh, Hal, Hao2, Helz2, Hmga2,
Hnrnpm, Hpn, Hrg, Hsd17b6, Hspe1, Htra1, Ibsp, Idi1, Inhbe, Insig2, Itga7, Jade1, Kank1, Katnbl1, Kcna2, Khk, Pnp, Kmo, Kynu, Lcn2, Ldha, Lgals8, LOC120101643, Lsr, Lypla1,
Lypla2, Macrod1, Mag, Mal2, Manba, Maob, Me1, Mgat3, Mgmt, Mmp2, Mpc1, Mrpl16, Mrpl41, Mrps23, Mrps25, Mrps33, Mrps5, Msmo1, Mtarc1, Mvd, Mvk, Ncl-ps1, Ndufb11, Nfe2l2, Nipsnap1,
Nipsnap3a, Nlgn2, Nnt, Nos2, Npc2, Nptxr, Nr1h4, Nrep, Nsdhl, Oaf, Osgin1, Pabir1, Papss1, Pcsk7, Pdcd6ip, Pecr, Pgk1, Pgrmc1, Pgrmc2, Phb2, Phpt1, Pkig, Pklr, Plaat3, Plk2,
Pmpca, Pmvk, Pnrc1, Pon1, Popdc2, Ppa1, Ppp1r3c, Ppp4r3a, Prlr, Prodh2, Psma1, Psma5, Psmb10, Psmb3, Psmc2, Psmd2, Psme1, Rab11a, Rab38, Rabep1, Ran, Rarres2, Rbbp7, Rbis, Rbp1,
Rcbtb2, Retsat, Rexo2, RGD1564906, RGD1565157, Rida, Rmnd5a, Rpl10, Rpl39, Rpl6, Rps15, Rps8, Rrp7a, Sars1, Sc5d, Sccpdh, Scn4a, Selenbp1, Selenof, Selenop, Serf2, Serp1, Serpina3c, Serpind1, Sert1,
Shmt2, Sigmar1, Slc10a1, Slc19a2, Slc22a18, Slc25a25, Slc25a30, Slc66a2, Slc6a13, Slco1a1, Smad5, Smagp, Snrnp25, Snw1, Sparc, Spp2, Srd5a1, Ssna1, Ssx2ip, St3gal6, Stac3, Stbd1, Stmn1, Stmp1, Stt3b,
Sub1, SULT1C1, Sult2a1, Sypl1, Tacr1, Tars1, Tbca, Tcp1, Tmed7, Tmem135, Tmem256, Tmem97, Tnf, Tsc22d1, Tsen34, Tsku, Tspan12, Tst, Tuba1b, Tubb4b, Txn1, Txnip, Tyrobp, Ube2f, Ube2l6,
Ugdh, Ugp2, Upb1, Urod, Uso1, Vdac2, Vegfa, Vps51, Vrk3, Zfand6, Zfhx4, Zfp36l1, Zfyve21
